Organism: Mus musculus
Source: Enrichr library Gene Perturbations from GEO
Set type: genes differentially expressed after knockdown, knockout, mutation or overexpression of the named gene
Resource: http://www.ncbi.nlm.nih.gov/geo/

Up-regulated or higher (274):
Dao Stk25 Slc13a4 Trp53i11 C1qa A930013F10Rik D19Ertd409e Pnpla3 9930031P18Rik Dlg4 Xaf1 Vamp2 Scamp5 Ldoc1 Skp1 Sv2a Tubb2a-ps2 Gm11266 Ano8 Ppp1r16b Bcl2l1 Mgat4b Kcnn2 Kif5a Dcpp2
Klf15 Setd1b 2900046L07Rik Trank1 Hsp90b1 Adar Mafg Mapk8ip3 Igfbp2 Adcy1 Upf1 8030445P17Rik Fkbp3 Stac2 Tyro3 Tacc1 Dsel Ecel1 Pnma8b Il22 Kcne2 Sirpa Neurod6 Tuba8 Rhbdl1
Mnmip1 Gm2192 Map2 Kl Grm4 Spint2 Fstl1 Samd14 A930025H08Rik Ift74 Mpp4 Lrrc4b Pex6 Abhd1 Gpx6 AW555355 Igfbp6 Tmem59l Folr1 Schip1 Calml4 Gm19313 Unk 9130230N09Rik Sdc4
Kcnab2 Ap2a2 Thrap3 Hyou1 C76872 Xist Scand1 Polr1c Rgs11 4833441D16Rik Igfbp5 HPVC-PS Camkk2 Galt B230217C12Rik AV099323 2900092D14Rik Fscn1 Kcnj13 Scrt1 LOC102635290 Rtn4r Ttr Rtn2 Cdk5rap1
Caln1 9630005C17Rik Dctn5 Dolpp1 A930035E12RIK Ddn Rab40c Cep19 Pars2 Pex12 Paip1 Pdia4 5330406M23Rik 9630010G10Rik Rbm45 Akap8l Vmn2r29 B930025B16Rik C1qb Hpn H3c15 Oprk1 Myh9 Gm2897 Gm20081
Rprm C1qc Rbp1 Agpat1 Gm15527 Mmp17 Cnpy3 Ccnd1 Kcnip3 Gm5785 C430003N24Rik Lbp Aga Fat3 Chd1l Brinp2 Shc3 Col5a1 AI506816 Bmp6 Amer3 Celf5 Ptgds 4930406D14Rik Hba-a2
Timm9 Gpr25 Sfswap 4931432E15Rik Gm7536 Camk1d Kcnb1 Cacnb1 Pced1b Col4a2 Clic6 Rtkn Atcay Golt1b 2010315B03Rik Rhoj Cdc37l1 Camk1g Fhit Otx2 Get3 Ntrk3 Vgf Lamp5 Gm3892
Dync1li1 Polb Gm14288 Sostdc1 Pnma8a H2bc21 Gm3893 Robo2 Lypd1 Aldh1a2 Abhd14b Prkcq Homez Fastk Rnf112 Cisd3 AI594671 Tet2 Elavl3 Zfp653 AY036118 9130022E09 Atp6v0a1 9630021D06RIK Col8a2
Snapc1 AI836737 Lsm11 Pde4a Zfp960 Ncln Gpr88 Rbp4 Gpr162 Tmem132a Kantr Ngef Cmip Chtf8 Zfp939 LOC100505027 Prcc En2 3110080E11Rik Rimbp2 Smg7 St6galnac5 Dlg2 Slc7a4 Lims2
Klhl42 Slc12a5 Srgap2 LOC552873 Smad4 Abhd6 Ptpn5 Ctla2a AA415038 Hbb-b1 Stxbp1 Ankrd13b Tmem237 Vat1l Sinhcaf Rgs8 Marf1 Zfp871 Lsm12 Ehmt1 Enpp2 Ubc Ecrg4 Mccc1 Hbb-b2
Arl6ip5 Gm2223 Unc13a Tubb2a Ift70b Zswim6 6330415B21Rik Cds2 Npas2 Chst1 Gm6756 Drc5 Ifit2 Grk2 Zfyve28 LOC100047957 Ptpn22 Gm1976 Gm3373 E430010N07Rik Grin1 Abcb9 C230098O21Rik Ppp6r1

Down-regulated or lower (326):
Smad2, Kcnj12, Hapln4, Serpinb1a, Naf1, S100a6, Fgf1, Ccn2, Ssh3, Dr1, Creld2, Tmem117, Lrp6, Smg1, Pcdh17, 2900019E01Rik, Ccs, Shisal1, BC003331, Rnf208, 1110038B12Rik, Morn2, Prxl2c, Dab2ip, Zfp954,
Pcdhb3, Map2k6, Junb, 2310058N22Rik, Btg2, Irf2, 4832406H04Rik, Cyp2d22, Cwc22, B230303A05Rik, Snhg14, AI314604, Thbd, Dhcr7, Kcnk9, Olfml1, Il20rb, BC022960, Casp2, Etnppl, Ddx3y, Igsf8, Tspan15, Zdhhc23, Smim48,
Asb11, Rgs14, Rnu7, Isy1, Sncb, Mcam, Synm, Uxt, Cartpt, Adat2, Dlx2, Tmem151b, Plekhd1, Hint2, Gm14419, Lancl3, Rasgef1a, Parp12, C030007I01Rik, Dmkn, Cntnap2, Napepld, Pnp2, Cntnap4, Gas5,
Prpf18, Golga7b, B3gnt2, Erdr1x, Rad52, Ano4, A430102J17Rik, Gstt1, Stk32a, Caprin2, Sgk2, Cplx3, 5830408B19Rik, Ppm1d, Spin2c, Wdsub1, Gdpd1, Dnajb1, Sst, Tsen54, Coq10b, Calb2, Qpct, Tmem63a, Gm14399,
Stum, Bag3, Pak5, Clk1, Hyi, Il33, Mrpl14, Ifit3, Pdlim2, Krt12, Nbl1, Syndig1l, Dusp14, Agmo, Pth1r, Ar, Id1, Rab3b, Eola1, Pdk4, Astx5, Cacna1c, Hspa2, Mbd2, Pcdhb7,
Zfta, Myrf, Gm14434, Cd59a, Fntb, Plxdc1, Tmem250, Mamdc2, BC005561, Per1, Ramp3, Hhatl, Fam220a, Zfp386, Gprin3, Phtf1, Zhx2, Gm4988, Ppp1r14c, Cygb, Man1b1, Sdf2l1, Hmcn1, Fam241a, Eif2s3y,
Arsg, Gpc5, Pisd-ps1, Dhps, C78760, Mgp, AI195381, Ccdc117, Dact1, Ddah2, Pcolce2, 1110006E14RIK, Pisd-ps3, Comp, Manba, Gadd45a, Sphkap, Ifi30, Slc39a11, Ift56, Tiparp, Mex3d, Banp, Proca1, Rftn1,
Nprl3, Rras, Trub2, Cd34, Smarca2, Aatf, Kcng4, Cntln, Gfra4, Tagap1, Dusp5, Fos, Mtm1, Med20, Eml2, Gm5083, Ddit4, P2ry1, Il1rapl1, Plekhj1, Pam, Cdk18, Serpina3n, Zswim7, Dusp1,
9330118A15Rik, Tmem267, Noa1, Irs2, Trim17, 2600001M11Rik, Vav3, Ubxn8, B230354K17Rik, Cldn5, Cldn11, Trim59, Plvap, Gnb4, Galc, Rasd2, Them6, Stk10, Rgma, B3gnt9, Mrps27, A930026I22Rik, Maz, LOC100505088, Amy1,
Rex1bd, Klk6, Tpd52l1, St3gal4, Lmo2, Malsu1, Silc1, Nr4a1, Sytl2, Cuta, Nell2, Ier2, Lpcat4, Napb, Ciart, 0710001D07Rik, Slc4a4, Cry1, Sp4, Maoa, Tor1aip1, Anxa11, Slain1, Micu2, Max,
Trim13, Ethe1, 9230108I15Rik, Smim10l1, Adss1, G0s2, Mthfd1l, Cpeb2, Cav1, Snord47, Rpgr, Kcnk2, Kdm3a, Hspa1a, Gm4354, Gkn3, Dusp4, H2ac23, Dnajb14, 9530056K15Rik, Mapre3, Syde1, Glo1, Fbxl18, Sbsn,
Cxcr4, Slco1a4, Lypd6b, D16Ertd472e, Hlf, Plaat3, Galnt2, Minar2, Chka, Cirbp, Gask1b, Plekhg1, Map3k5, Padi2, Prom1, Olfm2, Arrdc3, Npy2r, Fam32a, Kcnip4, Cdhr1, Hspa1b, Tnnt1, Mpeg1, Gpr176,
Cep290, Ier3, Arf5, Zmym1, Bltp2, Ccdc85b, Snhg12, 2310076G05Rik, Tmem198b, Tmem14c, Ydjc, Sln, Fam229b, Per2, Lipa, Sec14l5, Dleu7, Nudt19, Tac2, Ago2, Cnnm1, Cthrc1, Klf6, Tnnc1, Tmem51,
Ing2

Gene set: Htt Knock-in mouse GSE19780 sample 771
Study: GSE19780
